# BA-60-DK24_0.01uM

Organism: Homo sapiens
Source: Harmonizome dataset NIBR DRUG-seq U2OS MoA Box Gene Expression Profiles
Set type: drug perturbation
Association: gene-drug perturbation associations by differential expression of gene following drug perturbation
Measurement: gene expression by RNA-seq

Dose=0.01uM, 4-[8-(3-fluorophenyl)-1,7-naphthyridin-6-yl]cyclohexane-1-carboxylic Acid, Phosphodiesterase IV Inhibitors targeting PDE4D (Novartis, 9924539)

Increased expression (15):
IGFBP1, UBC, ATOX1, ATP5F1E, TMSB10, VPS28, UQCRQ, RPS29, RPS21, RPL31, RPS15, ANXA1, RPL38, RSL24D1, MRPL52

Decreased expression (17):
RPL11, NFKBIA, LRRC37B, RXYLT1, RBPJ, SPG21, MYL6, UBAP2, PMEPA1, HRNR, ZNF740, RPS14, USP40, SAV1, HDDC2, ALDH9A1, PRXL2C

Link: https://pubchem.ncbi.nlm.nih.gov/compound/9924539
